# Iproniazid-46 mg/kg in Water-Rat-Brain-5d

Organism: Rattus norvegicus
Source: Enrichr library DrugMatrix
Set type: genes differentially expressed in rat or human cells and tissues after a compound
Resource: https://ntp.niehs.nih.gov/drugmatrix/

Up-regulated or higher (293):
Ipo7, Adora3, Mdh1, Armcx2, Cnksr2, Phyhip, Rai14, Rdh14, Sparc, Ccdc47, Mmp2, Mrps33, Tmed7, Anp32a, Cbs, Clp1, Cmpk1, Irf2bpl, Rbm18, Eef1b2, Trim35, Rps15, Cnp, Anp32e, Mxd4,
Marchf6, Scn1a, Shfl, Plekhb1, Copa, Kifap3, Ppp1r9b, Use1, Purg, Eml2, Sec11c, Dnpep, LOC690109, Rps6, Zdhhc16, Slc12a2, Dync1i2, Cops6, Serbp1, HIAT1, Cd74, Armcx3, Selenof, S100a16, Ankrd13c,
Neurod1, Rpl23, Ly6h, Trappc13, Slc2a1, Lgi3, Ncoa1, Rpl10, S100b, Ap1s2, Wtap, Rnpep, Wdr13, Scn4a, Stx7, Tprg1l, Rere, Zfand6, Rnasek, Arxes1, Nxph3, Commd8, Atrnl1, Pitpnb, Kctd1,
Itga7, Pgap6, Ndufb8, Hrg, Glyr1, Hnrnpk, Btbd1, Mrfap1, Arf4, Rnf130, Mobp, Rbbp7, Tacr1, Rims1, Hmgn3, C1galt1c1, Akt1, Mat2b, Ivns1abp, Ndufb5, Sptlc1, Ltap1, Cnot10, Lhpp, Psmb7,
Scn1b, Rab11a, Paqr6, Nomo1, Lhfpl6, Apln, Gpr88, Hmga2, Tmem59l, Vegfa, Popdc2, Timm10, Rnf10, Csrp1, Zfp330, Ergic1, Slc12a5, Baat, Tcp1, Dennd5a, Rab6a, Tsen34, Timm13, Cnn3, Sf3b2,
Ubald1, Fbxw11, Rhoa, Prdx2, Cs, Snx5, Asic3, S100a13, Son, Selenow, Sorbs1, Inhbe, Abhd8, Hpcal1, Swi5, Scg5, Dapk1, Nedd4, Ndrg4, Tubb4b, Acly, Rmnd5a, Pan3, Churc1, Srrm2,
Hspe1, Mrpl28, Echdc1, Nek7, Dab2ip, Cd63, Pip5k1c, Ppp1r3c, Golga7, Kmt2c, Rgs2, Camta2, Cisd1, Gstt3, Tbca, Osbpl9, Sort1, Sephs2, Tpd52l1, Gsta3, Sdhd, Elmod1, Fbxo9, Gldc, Mgat3,
Ndufb11, Tagln2, Chkb, Ube2b, Vps51, Eif5, Wls, Tyrobp, Psma4, Atp6ap2, Selenop, Tnfsf13, Iars1, Apod, Nlgn2, Il16, Mrps5, Ankrd10, C17h6orf62-ps1, Rnps1, Hnrnpm, Dpf1, Uba2, Acsl3, Med25,
Rhot1, Bcas1, Cyp26b1, Acsl4, Hspa4, Txn1, Pfdn5, RGD1561181, Mbd3, Clk4, Psmc2, Reln, Sdcbp, Diaph1, Hprt1, Rnd2, Efr3a, Ndufs7, Btg2, Ube2v2, Pon2, Lsm14a, Arl2bp, Msl1, Wsb2,
Atp5mc3, Ciao2b, Slc32a1, Napg, Tmem50a, Nme2, Zeb1, Banf1, Rps19, Capn15, Nkain4, Itpa, Plk2, Pdp1, Nrep, Chst10, Arl6ip5, Limk1, Ppfibp1, Atp6v1h, Rps20, Wscd1, Septin4, Adnp, Msl2,
Rnase4, Ptpn11, Pecr, Rpl39, Ankrd46, Dbndd2, Ttc19, Slu7, Secisbp2l, Wbp2, Stmn1, Eif4a1, Mt3, Phpt1, Cbln1, Tmem38a, Vmp1, Rtl8a, Acaa2, Serpini1, Ptgds, B3galnt1, Syt4, Penk, Calm3,
Dynll2, Cops4, Ndrg1, Dnaja2, Rpl10a, Cdk19, Syt5, Fos, Xpo7, Snrnp27, Mmd2, Micos10, Snx3, Slc6a1, Cspg5, Glod5, Sdhb, Laptm4b

Down-regulated or lower (307):
Map1b Cdip1 Pcsk7 Mdh2 Trio Thra Copz1 Otub1 Chrna1 Araf Ezh1 Psenen Itih3 Cd99l2 Pcyt1a Faap24 Gnao1 Thada Ntm Nap1l1 Tnfsf12 Fhl2 Cpsf1 Tubb2a Impact
Nsmf Scoc Rpl32 Spcs3 Uchl1 Ywhae Lamp1 Chd3 Tomm20 Rtn1 Stmn2 Cfl1 Smim48 Agrn Nudc Rtn4 Npc2 C9h2orf69 Ube2l3 Ppp3r1 Fabp1 Zdhhc20 Ppp1cc Mbp Opcml
Kgd4 Arid2 Tuba1b Ldha Ybx1 Hal Klc2 Lrpprc Bmpr2 Hk1 Ranbp9 Prex1 Sult4a1 Sptbn2 Atp13a2 Rpl29 Plekha1 Nrsn1 Ar Psmd2 Ap2m1 Sumo3 Atp6v0e2 Nudt3 Grm3
Psma1 Hmgb1 Zfp536 Uqcc2 Itm2c Id2 Yars1 Ppp1r13b Dzip3 Hspa8 Camk2b Clta Clcn1 Sat2 Rasl10b Map2k5 Adra1b Prkar1a Spop Faim2 Coa5 Ampd2 Apoa1 Ahdc1 Slc6a18
Nme1 Ibsp Rpl6 Ywhah Clu Plpp3 Scd2 Pgam1 Copg1 Chst2 Adora1 RGD1565157 Tpsb2 Cplx2 Bex3 Dlg1 Ran Nptxr Rraga Fth1 Ccng1 Galnt16 Acap3 Akr1b1 Ncdn
Acta2 Calm2 Gnb1 Add3 Apoc1 Ywhag Setd1a Csde1 Alb Mal2 Kdm5b Lrrc42 Atp5f1d Apc Epha5 Atp1a3 Khk Bap1 Rps7-ps20 Tsc2 Ptn Pabir1 Alas1 Gria2 Meg3
Gapvd1 Tspyl4 Slc25a3 Atrx Akap8l Ppp2r1b Hspa5 Os9 Kcnb1 Glul Sult2a2 Ldhal1 Cbx6 Ank2 Utp3 Lzts1 Wdr1 Arhgap44 Psmd3 Snapc2 Tmem11 Slc17a7 Prrt1 Smurf2 Rab3a
Enc1 Gda Tcf4 Uqcrh Hpca Baiap2 Dlgap4 Rap1gap Hand1 Fem1b Rapgef4 Ypel3 Adra2b Nipsnap1 Ppp1r18 Stx1b Chgb Atp2b1 Gabrb3 Psmc5 Ctss Mmp14 Ddn Ndufa5 Gstp1
Srsf5 Gstm5 Cnot8 Sncb Pts Gsta2 Phldb1 Tollip Col4a1 Spns1 Tmbim6 Snn Pex2 Ndfip1 Tmed9 Elfn2 Smad5 Hp1bp3 Nrbp2 Vps4a Atp7b Syt17 Cd47 Sod1 Gprc5b
Spetex2gl1 Rab6b Dynll1 Nell2 Kcna2 Rgs4 Cdc42 Necap1 Pklr Sptbn1 Mgll Usp38 Sar1b Cacnb3 Fabp2 Gpc1 Mtpn Sae1 Lrp1 Cox7b Nsf Atp5mc1 Unc5a Syt11 Vdac2
Zfhx4 Cabp1 Bsg Ppp3ca Fabp7 Enpp2 Lrrc7 Aldoc Plgrkt Stmn3 Mapk1 Qki Pfdn2 Scn3b Ina Kifbp Bag6 Cnot2 Ewsr1 Tpt1 Sgcb Prph Apoe Ip6k1 Cx3cl1
C2cd5 Crat Bach1 Rps8 Zwint Ccr5 Clip2 Amfr Ntmt1 Sst Tmcc2 Klc1 Vdac3 Sparcl1 Bmi1 Gpm6a Camk2n1 Ptpa Ptpra Crym Rps3a Sec61a2 Gap43 Pth2r Celsr2
Ndufb10 Prkcz Slc25a4 Rabep1 Negr1 Nptn Atp1b1
